Set: FAM169A
Species: Homo sapiens
Database: Harmonizome dataset CM4AI KOLF21J CRISPRi Gene Perturbation Atlas
Description: family with sequence similarity 169, member A.  (NCBI Entrez Gene Database, 26049)
Set type: gene perturbation
Association: gene-gene perturbation associations by differential expression of gene A following perturbation of gene B
Measurement: gene expression by RNA-seq

Increased expression (258):
GJA9, OR2B6, TNFSF15, RRAD, SH2D6, SYCP3, C6orf58, LRG1, EFNA1, SLC30A4, AKR1C1, LBP, TM4SF1, NDST4, DCAF4L1, SIX3, CFAP70, INHBC, ZACN, HMGXB3, SLC5A1, C1orf53, CDH9, USP21, ZNF492,
CD1D, DIRAS2, C19orf38, SETSIP, MUC22, NCCRP1, STOML1, ATOH1, PTGS1, SULT6B1, IKZF3, MPP4, MAS1, RPH3A, HEPHL1, C16orf86, OCSTAMP, TRIM72, TRIM74, BIRC3, ASMT, GUCY2D, PTGER3, MOGAT3, KCNE5,
CPB2, UGT1A8, RLN1, TDO2, OR2I1, PROC, TSPAN8, MAP6D1, GATA6, SDR16C5, TMEM179, C6orf118, CCK, TBX6, ESR1, ARHGEF33, MYZAP, FOXN4, DUSP9, DRC3, PNMA8C, H2BC18, ATP5MGL, CPLANE2, FHIP2B,
ELFN2, HPSE, VN1R1, ADGRG3, ACER1, SLC9A2, RNF113B, TNFRSF18, TUBA3D, TFPI, PCDHB12, MTNR1A, RNASE4, COX7A1, DNMT3L, TBX22, OVGP1, NDRG1, FCGR2A, LIX1, CD79A, PGF, OVOL3, IL6, HAPLN2,
C1orf162, TGFBR3L, SCRT2, NPIPB9, CXCL16, OR2AT4, FAM178B, ZNF853, SGCG, CAV2, EHF, SV2C, SYNE3, BTNL9, FAM151A, DCLK2, ADAMDEC1, KLF5, TPSB2, GABRB1, RGS11, ERICH6, APOH, SLC17A7, RPA4,
NEIL1, ALOX12B, IL17REL, KCNK7, ABCG8, MR1, TREH, HSD17B1, IRGM, TG, RASL11A, GDPD4, RNF207, CTSS, ATP10B, DND1, EFCAB12, MAP1A, SPEF1, ITGA10, SAMD5, BAHCC1, GPRC6A, SERPINA5, COL17A1,
PLA2G2A, LRRK2, NAT2, INSL6, KLK7, SEL1L2, WNT5A, NLRP7, RHAG, NOS2, C5orf47, CYP2C19, PATE3, SPDEF, ITGA8, IL17D, SYTL4, ZNF407, SIDT1, UPK1A, GOLGA8H, OXER1, ANXA9, ADRA1A, FCAR,
LRRC31, GH2, VTCN1, PRSS21, CHRFAM7A, FGF9, CYBB, ZPBP, MAPK8IP2, CXCR6, WDR72, MC5R, AMER3, NUTM2G, ADIRF, STRC, FAM161B, TSPOAP1, STBD1, PDE4C, POU2AF3, MEX3B, C5orf63, RBKS, ZNF624,
TMEM39B, PPP4R3A, TPD52, KDM1B, QTMAN, AMOTL2, COQ2, UNC13B, LDB3, DPY19L4, KCTD13, PCBD2, SIN3A, COX18, SH3BGRL2, USP31, EPHA7, N4BP2L2, FKBP8, PAQR9, FAM124B, FA2H, ELOA, RIC1, SCAMP5,
ASF1A, FAM234A, PRRG1, BRI3BP, REPS1, RARRES2, UBE2D2, USP5, DAP3, COPS3, FXR1, TBC1D2B, SNW1, IDE, C16orf95, EBF1, HSPBP1, HECTD1, SLC27A6, NUP50, RCL1, COL1A2, PCNX2, RNF34, PIGM,
SMC6, YAE1, NT5C3B, ZNF354C, RBM28, MYCL, UCHL5, VAPB

Decreased expression (125):
- DEGS2 (delta 4-desaturase, sphingolipid 2)
- TMEM167B (transmembrane protein 167B)
- LEF1 (lymphoid enhancer binding factor 1)
- RGS22 (regulator of G protein signaling 22)
- ARHGAP9 (Rho GTPase activating protein 9)
- CPTP (ceramide-1-phosphate transfer protein)
- SPC24 (SPC24 component of NDC80 kinetochore complex)
- PPP1R3E (protein phosphatase 1 regulatory subunit 3E)
- FZD8 (frizzled class receptor 8)
- CYP46A1 (cytochrome P450 family 46 subfamily A member 1)
- CRAT (carnitine O-acetyltransferase)
- RPS15 (ribosomal protein S15)
- VSTM2A (V-set and transmembrane domain containing 2A)
- ARHGEF17 (Rho guanine nucleotide exchange factor 17)
- C1orf116 (chromosome 1 open reading frame 116)
- LOC102723564 (E3 ubiquitin-protein ligase HERC2-like)
- PER2 (period circadian regulator 2)
- ANGPT4 (angiopoietin 4)
- IFI6 (interferon alpha inducible protein 6)
- MICAL2 (microtubule associated monooxygenase, calponin and LIM domain containing 2)
- TMEM144 (transmembrane protein 144)
- SEMA4F (ssemaphorin 4F)
- CCDC196 (coiled-coil domain containing 196)
- ARG1 (arginase 1)
- CFAP221 (cilia and flagella associated protein 221)
- SLC61A1 (solute carrier family 61 member 1)
- INPP4B (inositol polyphosphate-4-phosphatase type II B)
- SPDYE12 (speedy/RINGO cell cycle regulator family member E12)
- MROH8 (maestro heat like repeat family member 8)
- MSR1 (macrophage scavenger receptor 1)
- CNTD1 (cyclin N-terminal domain containing 1)
- ADAM8 (ADAM metallopeptidase domain 8)
- HPCA (hippocalcin)
- LRATD1 (LRAT domain containing 1)
- GJC3 (gap junction protein gamma 3)
- ILDR2 (immunoglobulin like domain containing receptor 2)
- SCX (scleraxis bHLH transcription factor)
- INPP4A (inositol polyphosphate-4-phosphatase type I A)
- SMIM45 (small integral membrane protein 45)
- CCDC33 (coiled-coil domain containing 33)
- SDCBP2 (syndecan binding protein 2)
- CAT (catalase)
- SRR (serine racemase)
- MARCHF11 (membrane associated ring-CH-type finger 11)
- WDR24 (WD repeat domain 24)
- SELENOV (selenoprotein V)
- WIPF3 (WAS/WASL interacting protein family member 3)
- SNAP91 (synaptosome associated protein 91)
- IPCEF1 (interaction protein for cytohesin exchange factors 1)
- FRMPD3 (FERM and PDZ domain containing 3)
- TESK1 (testis associated actin remodelling kinase 1)
- ERICH5 (glutamate rich 5)
- SYK (spleen associated tyrosine kinase)
- UBXN6 (UBX domain protein 6)
- FAM174A (family with sequence similarity 174 member A)
- GMFB (glia maturation factor beta)
- CD247 (CD247 molecule)
- AHNAK (AHNAK nucleoprotein)
- MMP24 (matrix metallopeptidase 24)
- MRPS33 (mitochondrial ribosomal protein S33)
- DOK5 (docking protein 5)
- TCEAL5 (transcription elongation factor A like 5)
- SNX7 (sorting nexin 7)
- KDM5C (lysine demethylase 5C)
- ERC1 (ELKS/RAB6-interacting/CAST family member 1)
- PURB (purine rich element binding protein B)
- CD163L1 (CD163 molecule like 1)
- ZMAT1 (zinc finger matrin-type 1)
- GOLGA6L9 (golgin A6 family like 9)
- PAWR (pro-apoptotic WT1 regulator)
- TNFAIP2 (TNF alpha induced protein 2)
- RTL4 (retrotransposon Gag like 4)
- UQCC6 (ubiquinol-cytochrome c reductase complex assembly factor 6)
- MAPK10 (mitogen-activated protein kinase 10)
- SOAT1 (sterol O-acyltransferase 1)
- ACSF3 (acyl-CoA synthetase family member 3)
- PET117 (PET117 cytochrome c oxidase chaperone)
- TBC1D8 (TBC1 domain family member 8)
- ENTPD6 (ectonucleoside triphosphate diphosphohydrolase 6)
- ZNF354B (zinc finger protein 354B)
- PCBP3 (poly(rC) binding protein 3)
- HSD17B6 (hydroxysteroid 17-beta dehydrogenase 6)
- MAN1C1 (mannosidase alpha class 1C member 1)
- MARCKS (myristoylated alanine rich protein kinase C substrate)
- ATP5ME (ATP synthase membrane subunit e)
- VEZT (vezatin, adherens junctions transmembrane protein)
- RPE (ribulose-5-phosphate-3-epimerase)
- SNTG1 (syntrophin gamma 1)
- NF1 (neurofibromin 1)
- ZFHX2 (zinc finger homeobox 2)
- FSCN1 (fascin actin-bundling protein 1)
- PPME1 (protein phosphatase methylesterase 1)
- FNDC10 (fibronectin type III domain containing 10)
- FOXM1 (forkhead box M1)
- TKFC (triokinase and FMN cyclase)
- APC2 (APC regulator of Wnt signaling pathway 2)
- CRYL1 (crystallin lambda 1)
- RNF6 (ring finger protein 6)
- CBY3 (chibby family member 3)
- RPL35 (ribosomal protein L35)
- SLC27A1 (solute carrier family 27 member 1)
- ANKRA2 (ankyrin repeat family A member 2)
- ZNF385D (zinc finger protein 385D)
- LSR (lipolysis stimulated lipoprotein receptor)
- SHISA6 (shisa family member 6)
- MTCP1 (mature T cell proliferation 1)
- SENP7 (SUMO specific peptidase 7)
- PLK4 (polo like kinase 4)
- MRGBP (MRG domain binding protein)
- DZIP1 (DAZ interacting zinc finger protein 1)
- ARHGAP1 (Rho GTPase activating protein 1)
- GLI4 (GLI family zinc finger 4)
- ELL2 (elongation factor for RNA polymerase II 2)
- ADAM17 (ADAM metallopeptidase domain 17)
- TRMT5 (tRNA methyltransferase 5)
- NUBP2 (NUBP iron-sulfur cluster assembly factor 2, cytosolic)
- RTEL1 (regulator of telomere elongation helicase 1)
- MED7 (mediator complex subunit 7)
- PPP6C (protein phosphatase 6 catalytic subunit)
- CADM3 (cell adhesion molecule 3)
- VIPR1 (vasoactive intestinal peptide receptor 1)
- RPL37 (ribosomal protein L37)
- THAP9 (THAP domain containing 9)
- MSL1 (MSL complex subunit 1)
- HEY2 (hes related family bHLH transcription factor with YRPW motif 2)
